Gene set: CPC015 NPC 24H-erythrosine sodium-10.0
Species: Homo sapiens
Database: Enrichr library LINCS L1000 Chem Pert
Set type: genes differentially expressed after treatment with a drug or compound
Resource: https://clue.io/

Up-regulated or higher (51):
- ANKRA2 (ankyrin repeat family A member 2)
- APEH (acylaminoacyl-peptide hydrolase)
- APOA1 (apolipoprotein A1)
- ARHGAP26 (Rho GTPase activating protein 26)
- ARTN (artemin)
- ASCL1 (achaete-scute family bHLH transcription factor 1)
- ATOSB (atos homolog B)
- ATP5ME (ATP synthase membrane subunit e)
- ATP5PD (ATP synthase peripheral stalk subunit d)
- ATP6V0E1 (ATPase H+ transporting V0 subunit e1)
- ATXN10 (ataxin 10)
- B3GNT3 (UDP-GlcNAc:betaGal beta-1,3-N-acetylglucosaminyltransferase 3)
- BEX4 (brain expressed X-linked 4)
- C2CD2L (C2CD2 like)
- CACNA1I (calcium voltage-gated channel subunit alpha1 I)
- CASP10 (caspase 10)
- CASP6 (caspase 6)
- CCDC7 (coiled-coil domain containing 7)
- CDK1 (cyclin dependent kinase 1)
- CDV3 (CDV3 homolog)
- COLGALT2 (collagen beta(1-O)galactosyltransferase 2)
- CPNE6 (copine 6)
- DECR2 (2,4-dienoyl-CoA reductase 2)
- DEPP1 (DEPP autophagy regulator 1)
- DPY19L2P2 (DPY19L2 pseudogene 2)
- DSP (desmoplakin)
- ELK4 (ETS transcription factor ELK4)
- EMX1 (empty spiracles homeobox 1)
- GRB10 (growth factor receptor bound protein 10)
- GREB1 (growth regulating estrogen receptor binding 1)
- HERC6 (HECT and RLD domain containing E3 ubiquitin protein ligase family member 6)
- HLCS (holocarboxylase synthetase)
- HOXC10 (homeobox C10)
- IDUA (alpha-L-iduronidase)
- KPNA3 (karyopherin subunit alpha 3)
- LAMB4 (laminin subunit beta 4)
- MBD3 (methyl-CpG binding domain protein 3)
- MMP1 (matrix metallopeptidase 1)
- NRG1 (neuregulin 1)
- OPRM1 (opioid receptor mu 1)
- PRKACA (protein kinase cAMP-activated catalytic subunit alpha)
- RABEPK (Rab9 effector protein with kelch motifs)
- RAD50 (RAD50 double strand break repair protein)
- RREB1 (ras responsive element binding protein 1)
- SLC26A1 (solute carrier family 26 member 1)
- TMT1A (thiol methyltransferase 1A)
- ZNF821 (zinc finger protein 821)
- ZNF83 (zinc finger protein 83)
- ZNF862 (zinc finger protein 862)
- ZSCAN18 (zinc finger and SCAN domain containing 18)
- ZSCAN2 (zinc finger and SCAN domain containing 2)

Down-regulated or lower (95):
BBLN, PGRMC1, GORASP2, CGRRF1, ERP44, NELFB, TNIP1, ATG4B, PDE4DIP, ATP5MG, NRL, RFC2, BCLAF1, AICDA, CDYL, EPM2AIP1, SMARCC1, CDK9, EFR3B, ZNF10, CCND2, EDF1, ATP2B3, BRD3, BET1,
DEFB1, BCL7A, ACOX3, ELP5, DGCR6L, LGI2, IER3, IFNA2, ADGRL2, HCRTR2, C2orf72, NISCH, CSNK1A1, CASK, CEP72, CLCN4, MBNL1, CHD8, APBB2, APOL3, C11orf58, BABAM2, TWF2, FAM186A, EBF2,
KCNA6, NREP, FOS, DVL1, APOL5, DIMT1, EGFR, GNAS, BSPRY, MKNK1, UTP14A, CYTL1, COL11A2, CLDN11, HADH, NPBWR2, FAM234B, C2orf68, DNAH3, EPS8, CTNNA2, COBLL1, CCL18, DCUN1D4, CAPN10,
GINS2, ANKRD12, DBH, GM2A, ICMT, IKBKB, RAB11B, URI1, RARB, KXD1, PMP22, UBE3B, EXOC2, EPN1, COCH, HFE, COL4A3, ASPH, DIRAS2, AMACR
